# BRD-K43431234

Organism: Homo sapiens
Source: Harmonizome dataset LINCS L1000 CMAP Chemical Perturbation Consensus Signatures
Set type: small molecule perturbation
Association: gene-small molecule associations by differential expression of gene following small molecule perturbation
Measurement: gene expression by L1000 assay

Increased expression (302):
DSCR4, EPCIP, MAPK10, MYL1, INPP5K, ZBTB24, GABRB1, BLM, SNTA1, SMAD5-AS1, SRRD, LUZP4, ATP1B2, FAM120C, ADAMTS12, ADTRP, ZCCHC2, CHST10, RNF40, CRYGA, TXN2, WRAP53, AHDC1, CCDC88A, KCNJ16,
SYNCRIP, NUDT7, MGAT4A, PHKA1, IPPK, POLE, BCO1, CSTF2, CHMP1A, IPO13, DRC4, SPRING1, HIVEP3, EFHD2, CAMK2B, NALF2, NPAP1, KIF4A, KRTAP5-9, IKBKE, M6PR, QSOX1, OR10J1, MAGEB2, SAFB2,
KRT32, ZNF335, CRKL, PDE8B, GRIA4, AGRP, HCRTR2, RNASE3, SLC9A1, XKR8, TEX15, MT3, SELPLG, PTEN, ASTN1, GAK, PPM1E, MYL4, MTMR14, SOSTDC1, PARP8, DPF3, PRKCA, GFAP, ADORA3,
WAS, RPS28, HIP1R, KRT85, GALR3, YTHDF1, MED9, LTF, PIERCE1, MAPK1, PRAMEF10, TADA3, PRKRIP1, PMFBP1, SH3BGRL, KIRREL1, MIR9-1HG, ATP4A, TNFSF13, NOX4, NXPH4, RNASE2, FABP7, SP140L, LGALS9,
CCL5, C1orf21, RHPN1-AS1, DDX24, TERF2, SPHK1, ECE2, CTSW, MRNIP, FLAD1, ADAM22, ZC4H2, TULP2, DNAH9, SLC1A1, CSNK1D, SMPD2, BCL7A, PLEKHB2, ZNF507, FCGBP, KPNA1, STAB2, NUP214, CD83,
CAMP, TGFB1, KCNV2, NEU3, SLC16A10, TXLNG, ARHGEF4, FAM90A1, MTMR12, G6PC2, APLP2, CTSG, BMP2, BLVRB, NRCAM, BRINP1, SIDT1, TMED3, UBE2O, ADCY2, NMB, RFWD3, USP18, G3BP2, KIF20B,
IGSF1, BMX, LMOD1, ATP6V0C, BAZ1B, FOXN1, HMGXB3, FTSJ3, GAL, ERCC6L, TTI2, TRADD, TAAR3P, NTNG1, RSPH14, NOC4L, NOD1, SHQ1, CDKL5, OTUB1, CLTA, KREMEN2, HCRT, KCNN3, LINC00939,
PCNT, UNC119B, PPP6R3, REEP4, WDR37, DPEP2, GTF3C4, DGKD, IFNA21, ALK, SLC4A4, HAUS5, ATP6V0E2, KCNE1, NR2F1, ODAM, CIB1, FGF2, RNASEL, CABIN1, CERK, CPVL, TCN2, TRPA1, FAM53B,
SF3B3, IL10RA, CCNK, FIG4, CEBPA, AZGP1P1, SHROOM2, ELOA, LINC00474, RUBCN, STX4, CYSLTR2, TAS2R3, PTPRF, SF3A2, COX8A, RAB26, FGF14, CLCN4, GYPB, PIN4, ACSBG1, GSE1, TUBAL3, OAZ3,
CRCP, DNAJC4, C2CD3, SLC12A3, TUBB4B, MAN1C1, FAM184A, FYB1, RPL13P5, USP10, CS, MTMR10, NOSIP, IFNA2, LY6G5C, CSF1R, FGFR3, PIEZO1, TYW1, RHOG, HMGA2, CACNG1, DGCR8, UBAC1, SDHA,
BMP8A, NUP62CL, SBNO1, TPCN1, CNNM1, SUGP1, SH3GL1, MATCAP2, ACTN1, SLC7A2, ALDH2, HMGN1, ZNF324, KPNA6, UBA1, CENPBD2P, LINC01587, DMWD, SPACA9, ZNF394, CORO7, PFKP, TRIM14, POLR2A, TG,
AGFG2, GGT1, ABCF3, GPRASP1, CHRM2, B3GALT5, H4C1, CNGA3, TMEM51, NOVA1, VPS33B, NDUFA2, MGAT4C, IQSEC2, NKRF, TARP, NPRL3, TNFRSF11A, CCNT1, MICALL2, AP2M1, CA5A, TUBGCP2, ATP13A1, SLC30A3,
KCNK12, KCNIP1

Decreased expression (171):
RBM6, MEST, SLAMF7, SNAI2, MRPL16, PGGHG, CALCA, VGLL3, MAP9, CYTH3, IRF4, CD200, DMC1, AOPEP, RAB2A, WWC2, RBBP8, RFX3, FAM149B1, ALG5, STK17B, ATG3, PRKRA, TMEM33, GPSM2,
APOBEC3F, ACTB, FGL1, RAB27B, MAP4K5, THBS2, LAPTM4B, NARS2, PHF24, HIGD1A, PADI3, C1GALT1C1, MRPS31, NDUFAF1, SIGMAR1, ITGB8, WARS2, DSG3, PLCB1, IVNS1ABP, F7, VCPKMT, C14orf93, CBR4, ESF1,
ZNF768, SUCLA2, PRND, SEH1L, TNFRSF14, SCNN1A, CETN3, HNRNPA3, CRYZ, SNRPB2, PRDX4, SOX4, SEMA3B, CSNK1G1, SEM1, DAPP1, PTGIS, GJB1, GUCY1B1, WIPI1, C11orf58, TRO, THAP9-AS1, NOAZFP, TSPAN31,
MFAP5, PDYN, MMP19, PKLR, ZNF350, IQSEC3, TSC22D1, VWA8, SEMA3C, MUC16, THOC7, PPT2, PCDHB12, RCC1, SLC30A9, GPALPP1, AMIGO2, ACSL5, EMC2, LMCD1, MGAT2, TCP11L1, PSMA2, GABPB1, SERPINA10,
RUNX1T1, TMEM40, SMYD2, RAB28, NUCB2, PAOX, DMAC2L, BBIP1, THOC1, L2HGDH, METAP1, LACTB2, KCNK15, SETDB1, ZC2HC1A, P2RX1, ARL4D, FNBP4, EGFL6, CR1, TMEM212, RTRAF, HADHA, FH, ZNF415,
RPS3, RCBTB1, CASP8, RBM3, CLUL1, GDF10, CYP2D7, ZNF135, MXD1, RPL35, SPIN1, CEACAM5, TBL1XR1, WSB1, ANAPC10, TASL, PPP1CB, NNMT, SIAH1, FKBP3, MECOM, LRP12, CDC14A, BTG3, PELI1,
SPG11, ACYP1, SPON1, NABP1, MTERF3, ERBB3, ADRA2C, CAVIN3, LDB2, ATP5PB, STMN3, HEPH, S1PR1, SLC6A11, UBASH3A, MYRF, SECISBP2, KYAT3, FUT1, ELP3, OTOF
